Organism: Homo sapiens
Source: Enrichr library LINCS L1000 Chem Pert
Set type: genes differentially expressed after treatment with a drug or compound
Resource: https://clue.io/

Up-regulated or higher (38):
- AMPD2 (adenosine monophosphate deaminase 2)
- ARHGAP28 (Rho GTPase activating protein 28)
- ATP2B2 (ATPase plasma membrane Ca2+ transporting 2)
- BRD3OS (BRD3 opposite strand)
- CACNA1I (calcium voltage-gated channel subunit alpha1 I)
- CCL18 (C-C motif chemokine ligand 18)
- CDK1 (cyclin dependent kinase 1)
- CLINT1 (clathrin interactor 1)
- CYP3A43 (cytochrome P450 family 3 subfamily A member 43)
- DUSP3 (dual specificity phosphatase 3)
- DUSP7 (dual specificity phosphatase 7)
- DYNLT3 (dynein light chain Tctex-type 3)
- H2BC8 (H2B clustered histone 8)
- HADHA (hydroxyacyl-CoA dehydrogenase trifunctional multienzyme complex subunit alpha)
- HSPA13 (heat shock protein family A (Hsp70) member 13)
- ITCH (itchy E3 ubiquitin protein ligase)
- KCND3 (potassium voltage-gated channel subfamily D member 3)
- KCNK7 (potassium two pore domain channel subfamily K member 7)
- LGR4 (leucine rich repeat containing G protein-coupled receptor 4)
- LHCGR (luteinizing hormone/choriogonadotropin receptor)
- LRTM1 (leucine rich repeat transmembrane protein 1)
- NFKBIE (NFKB inhibitor epsilon)
- NPHS1 (NPHS1 adhesion molecule, nephrin)
- NPHS2 (NPHS2 stomatin family member, podocin)
- NQO2 (N-ribosyldihydronicotinamide:quinone dehydrogenase 2)
- NSUN6 (NOP2/Sun RNA methyltransferase 6)
- OGT (O-linked N-acetylglucosamine (GlcNAc) transferase)
- PKLR (pyruvate kinase L/R)
- POU3F2 (POU class 3 homeobox 2)
- PRDM2 (PR/SET domain 2)
- RBKS (ribokinase)
- SLC29A1 (solute carrier family 29 member 1 (Augustine blood group))
- SNX11 (sorting nexin 11)
- SPICE1 (spindle and centriole associated protein 1)
- TESK1 (testis associated actin remodelling kinase 1)
- YME1L1 (YME1 like 1 ATPase)
- ZNF10 (zinc finger protein 10)
- ZWINT (ZW10 interacting kinetochore protein)

Down-regulated or lower (56):
- ESR1 (estrogen receptor 1)
- GAPDH (glyceraldehyde-3-phosphate dehydrogenase)
- EIF4A1 (eukaryotic translation initiation factor 4A1)
- ECD (ecdysoneless cell cycle regulator)
- XK (X-linked Kx blood group antigen, Kell and VPS13A binding protein)
- ATP2B1 (ATPase plasma membrane Ca2+ transporting 1)
- HTR2C (5-hydroxytryptamine receptor 2C)
- CLPP (caseinolytic mitochondrial matrix peptidase proteolytic subunit)
- APC2 (APC regulator of Wnt signaling pathway 2)
- ATXN7L1 (ataxin 7 like 1)
- CHL1 (cell adhesion molecule L1 like)
- TCEA2 (transcription elongation factor A2)
- ZNF500 (zinc finger protein 500)
- MAP2K2 (mitogen-activated protein kinase kinase 2)
- CLCNKB (chloride voltage-gated channel Kb)
- LHFPL6 (LHFPL tetraspan subfamily member 6)
- GRM5 (glutamate metabotropic receptor 5)
- ADRB3 (adrenoceptor beta 3)
- ASMT (acetylserotonin O-methyltransferase)
- CASP1 (caspase 1)
- HHEX (hematopoietically expressed homeobox)
- ASPH (aspartate beta-hydroxylase)
- GFPT1 (glutamine--fructose-6-phosphate transaminase 1)
- MEIS3P1 (Meis homeobox 3 pseudogene 1)
- NBR1 (NBR1 autophagy cargo receptor)
- CBLB (Cbl proto-oncogene B)
- POLB (DNA polymerase beta)
- SIRT5 (sirtuin 5)
- DHRS2 (dehydrogenase/reductase 2)
- DSP (desmoplakin)
- PTPRO (protein tyrosine phosphatase receptor type O)
- DR1 (down-regulator of transcription 1)
- ARFGAP1 (ARF GTPase activating protein 1)
- ARAP2 (ArfGAP with RhoGAP domain, ankyrin repeat and PH domain 2)
- ADAR (adenosine deaminase RNA specific)
- MTMR7 (myotubularin related protein 7)
- BICD2 (BICD cargo adaptor 2)
- IGFBP1 (insulin like growth factor binding protein 1)
- ALDH3A2 (aldehyde dehydrogenase 3 family member A2)
- ATP5PD (ATP synthase peripheral stalk subunit d)
- ELK4 (ETS transcription factor ELK4)
- DPYSL3 (dihydropyrimidinase like 3)
- COL8A1 (collagen type VIII alpha 1 chain)
- NR3C2 (nuclear receptor subfamily 3 group C member 2)
- ENSA (endosulfine alpha)
- PTGS1 (prostaglandin-endoperoxide synthase 1)
- DCPS (decapping enzyme, scavenger)
- HTR3A (5-hydroxytryptamine receptor 3A)
- ZNF821 (zinc finger protein 821)
- CLDN7 (claudin 7)
- NR3C1 (nuclear receptor subfamily 3 group C member 1)
- BEX4 (brain expressed X-linked 4)
- NCR3 (natural cytotoxicity triggering receptor 3)
- CIZ1 (CDKN1A interacting zinc finger protein 1)
- GADD45B (growth arrest and DNA damage inducible beta)
- PTK2B (protein tyrosine kinase 2 beta)

Gene list: CPC001 HA1E 24H-gangleoidin acetate-10.0
